# CRCGN008_HEPG2_24H:A11

Organism: Homo sapiens
Source: Harmonizome dataset Carcinogenome Chemical Perturbation Carcinogenicity Signatures
Set type: small molecule perturbation
Association: gene-small molecule perturbation associations by differential expression of gene following small molecule perturbation
Measurement: gene expression by L1000 assay

2,6-dinitrotoluene 2.46 um perturbation at 24 h in HEPG2 (Carcinogenome)

Increased expression (63):
CHN1, ADRB2, MOK, CBR3, KCNK1, PPARG, PAF1, ADGRE5, TIMP2, NUDT9, C2CD2, HOXA10, PIH1D1, ST3GAL5, FZD7, ADAM10, PEX11A, ABHD6, CYCS, IKBKE, NR1H2, LEP, GSTZ1, ADO, TCFL5,
TIAM1, ANO1, MAP7, GPATCH8, CIDEA, GDPD5, USP6NL, LPAR2, DHDDS, ZEB2, CDC45, TLR4, SMAD3, PAX6, NFATC4, UPK1A, CRTAP, GYG2, EPHA3, CFP, ADGRE1, SIK2, PSEN1, LNX1, PTPRD,
NEUROD2, SKI, FOXJ3, AGPAT3, ZNF510, KPTN, P2RY13, HOXA11, TNS3, TMPRSS11E, MAFB, AQP7, GPD1

Decreased expression (38):
- DHRS7 (dehydrogenase/reductase 7)
- ITFG1 (integrin alpha FG-GAP repeat containing 1)
- HSPB1 (heat shock protein family B (small) member 1)
- ISOC1 (isochorismatase domain containing 1)
- HERPUD1 (homocysteine inducible ER protein with ubiquitin like domain 1)
- CD320 (CD320 molecule)
- CHMP4B (charged multivesicular body protein 4B)
- HLA-DMA (major histocompatibility complex, class II, DM alpha)
- GDF15 (growth differentiation factor 15)
- VAT1 (vesicle amine transport 1)
- MAPK13 (mitogen-activated protein kinase 13)
- CD58 (CD58 molecule)
- CCNB2 (cyclin B2)
- FABP5 (fatty acid binding protein 5)
- OXA1L (OXA1L mitochondrial inner membrane insertase)
- TWF2 (twinfilin actin binding protein 2)
- ZNF586 (zinc finger protein 586)
- PSMD2 (proteasome 26S subunit ubiquitin receptor, non-ATPase 2)
- SUPV3L1 (Suv3 like RNA helicase)
- PKIG (cAMP-dependent protein kinase inhibitor gamma)
- SERPINE1 (serpin family E member 1)
- CASP7 (caspase 7)
- HSPA8 (heat shock protein family A (Hsp70) member 8)
- FKBP4 (FKBP prolyl isomerase 4)
- CDK7 (cyclin dependent kinase 7)
- EXT1 (exostosin glycosyltransferase 1)
- RLN1 (relaxin 1)
- SMIM40 (small integral membrane protein 40)
- CCN2 (cellular communication network factor 2)
- SNCA (synuclein alpha)
- RRS1 (regulator of ribosome synthesis 1)
- ARNT2 (aryl hydrocarbon receptor nuclear translocator 2)
- DYNC1LI1 (dynein cytoplasmic 1 light intermediate chain 1)
- SEZ6L2 (seizure related 6 homolog like 2)
- BCL7C (BAF chromatin remodeling complex subunit BCL7C)
- CD2AP (CD2 associated protein)
- CHPF (chondroitin polymerizing factor)
- PRB3 (proline rich protein BstNI subfamily 3)
